Gene list: BRD-K02519835
Species: Homo sapiens
Database: Harmonizome dataset LINCS L1000 CMAP Chemical Perturbation Consensus Signatures
Set type: small molecule perturbation
Association: gene-small molecule associations by differential expression of gene following small molecule perturbation
Measurement: gene expression by L1000 assay

Increased expression (14):
- KIF14 (kinesin family member 14)
- IGSF3 (immunoglobulin superfamily member 3)
- CDKN2A (cyclin dependent kinase inhibitor 2A)
- PRKCH (protein kinase C eta)
- CHEK1 (checkpoint kinase 1)
- KIF20A (kinesin family member 20A)
- THBS2 (thrombospondin 2)
- RAB29 (RAB29, member RAS oncogene family)
- ASPM (assembly factor for spindle microtubules)
- CTAGE9 (CTAGE family member 9)
- HSD17B11 (hydroxysteroid 17-beta dehydrogenase 11)
- VPS13A (vacuolar protein sorting 13 homolog A)
- CENPF (centromere protein F)
- ANP32E (acidic nuclear phosphoprotein 32 family member E)

Decreased expression (15):
GAPDH, PGAM1, UBIAD1, HPS6, KCNMB1, UBFD1, ZNF91, DUSP13B, TIMM50, PPIF, EIF3G, TUBGCP2, DUSP3, ANKLE2, RPL7A
